GSE109913_1_v_2_bleomycin_mouse
Mus musculus (genes given as human orthologs), Harmonizome dataset RummaGEO Drug Perturbation Signatures

strain c57bl/6 lung alveolar epithelial cells (aecs) control vs lps 1 strain c57bl/6 lung alveolar epithelial cells (aecs) day (RummaGEO, )

Study: GSE109913
Link: https://rummageo.com/term-search?q=GSE109913
Set type: drug perturbation
Association: gene-drug perturbation associations by differential expression of gene following drug perturbation
Measurement: gene expression by RNA-seq

Increased expression (1301):
AARS1, ABI3, ABR, ABRACL, ABTB2, ACKR1, ACOD1, ACP2, ACP5, ACTB, ADAM15, ADAM8, ADAP1, ADAR, ADGRE1, ADGRG3, ADIG, ADM, ADORA2A, ADORA2B, ADORA3, ADPRH, AEN, AGR2, AIF1,
AIM2, AIMP2, AK2, AK6, ALDH1B1, ALDOA, ALG3, ALG5, ALG8, ALOX5AP, ALPK2, ALPL, AMDHD2, AMER2, AMPD3, ANGPTL4, ANKRD22, ANKRD49, ANP32B, ANXA2, AOAH, AP1S1, AP2S1, APBB1IP, APEX1,
APOBEC1, APOBEC3H, APOBR, APOC2, APOD, APOL6, APRT, AQP3, ARG2, ARHGAP30, ARHGAP9, ARHGDIA, ARHGDIB, ARID3A, ARL11, ARL5C, ARPC1B, ARPC2, ARPC3, ARPC4, ARPC5, ARRB2, ARRDC4, ARSI, ASDURF,
ASNS, ASPRV1, ASS1, ATOX1, ATP5F1B, ATP5MC1, ATP5ME, ATP5MG, ATP5MJ, ATP5MK, ATP5PB, ATP5PD, ATP5PO, ATP6V0B, ATP6V0C, ATP6V0D1, ATP6V0D2, ATP6V0E1, ATP6V1C1, ATP6V1E1, ATP6V1F, ATP6V1G1, ATP8B4, AURKAIP1, B2M,
B4GALNT1, B4GALT6, BAK1, BANF1, BASP1, BATF, BATF2, BATF3, BBLN, BCL2L1, BCL2L15, BCL3, BEAN1, BID, BIN3, BLACAT1, BLVRA, BLVRB, BOLA2B, BOP1, BST1, BST2, BTBD16, BYSL, C11orf96,
C11orf98, C19orf12, C19orf33, C19orf38, C1orf162, C1orf174, C1QA, C1QB, C1QBP, C1QC, C1RL, C3AR1, C5AR1, C8orf76, CA13, CA4, CALCA, CALHM6, CALM1, CALR, CAP1, CAPG, CAPNS2, CAPZB, CARD19,
CARD9, CARS1, CBLN1, CCDC22, CCDC71L, CCDC86, CCDC88B, CCL17, CCL19, CCL2, CCL20, CCL22, CCL5, CCR1, CCR2, CCRL2, CCT3, CCT8, CD101, CD14, CD244, CD274, CD300A, CD300LF, CD302,
CD33, CD44, CD48, CD52, CD53, CD5L, CD63, CD68, CD80, CD84, CD86, CD8A, CDC34, CDC42EP2, CDK2AP2, CDKN1A, CEACAM18, CEACAM19, CEBPB, CEBPE, CENPX, CEP85, CFB, CFL1, CFLAR,
CFP, CH25H, CHAC1, CHCHD1, CHD7, CHI3L1, CHL1, CHMP2A, CHMP4B, CIAO2A, CIAPIN1, CKAP4, CKS1B, CLCN7, CLDN2, CLEC12A, CLEC4D, CLEC4E, CLEC5A, CLEC7A, CLIC1, CLMP, CLTA, CLU, CNDP2,
CNGB3, COL22A1, COMMD1, COMTD1, COPE, COPS6, COPS9, CORO1A, CORO1B, CORO2A, COTL1, COX5A, COX5B, COX6A1, COX6B1, COX7A2, COX7B, COXFA4L3, CP, CPNE2, CREB3L1, CREB5, CRELD2, CRLF2, CRY1,
CSF1, CSF1R, CSF2, CSF2RB, CSF3, CSF3R, CST7, CSTB, CTPS1, CTSA, CTSB, CTSD, CTSH, CTSK, CTSS, CTSZ, CXCL13, CXCL16, CXCL17, CXCL9, CXCR2, CXCR4, CYBA, CYBB, CYC1,
CYP7B1, CYRIB, CYTH4, DAB2, DAPP1, DAXX, DBI, DBN1, DBNL, DCAF13, DCTD, DCTPP1, DDX28, DDX39A, DDX41, DENR, DEPP1, DERA, DERL2, DGAT2, DHX58, DIO2, DNAJB11, DNAJC15, DNAJC2,
DNASE1L3, DNPEP, DOK1, DOK2, DOK3, DPAGT1, DPEP2, DPH5, DPP3, DTX3L, DUSP16, DUSP2, DUSP5, DYNLT2, EBI3, EBNA1BP2, ECSCR, EDEM1, EDEM2, EDF1, EDN1, EFHD2, EGLN3, EHBP1L1, EHD1,
EIF2S1, EIF2S2, EIF3I, EIF4A1, EIF4E2, EIF4EBP1, EIF5A, EIF6, ELF4, ELOB, EMILIN1, EMILIN2, EMP3, ENC1, ENTHD1, EPSTI1, ERH, ERP29, ESD, ESRRA, ETV6, EVI2A, EVI2B, F10, F13A1,
F7, FABP4, FABP5, FAM107A, FAM111A, FAM20C, FARSA, FARSB, FAS, FBL, FBXL5, FCAMR, FCER1G, FCF1, FCGR1A, FCRLB, FDX2, FEN1, FERMT3, FES, FFAR2, FGD3, FGL1, FGR, FKBP11,
FKBP2, FKBP5, FLOT1, FMNL1, FNDC4, FPR1, FPR2, FRRS1, FSCN1, FST, FTH1, FTL, FTSJ3, FURIN, FXYD5, FYB1, FYRD1, G6PD, GABARAP, GALE, GAPDH, GAPT, GARS1, GAS2L3, GATM,
GBA1, GCH1, GCKR, GCNT1, GDA, GDF3, GET3, GFER, GFI1B, GFUS, GGCT, GINS1, GLA, GLIPR2, GLRX, GLRX3, GMFG, GMIP, GMPPB, GMPR2, GNA15, GNAI2, GNGT2, GNPDA1, GPNMB,
GPR176, GPR31, GPR33, GPR35, GPR65, GPR84, GPSM3, GPX1, GPX2, GRB2, GRINA, GRK2, GRN, GRPEL1, GRWD1, GSDMD, GSR, GSTT4, GTF2F1, GTF2F2, GTF3C6, GUCA1A, GUSB, GZMA, GZMB,
HARS1, HAT1, HAVCR2, HAX1, HCAR2, HCK, HCLS1, HCRTR1, HCST, HDC, HERC6, HIF3A, HILPDA, HINT1, HK2, HK3, HM13, HMBS, HMGA1, HMGN2, HMMR, HMOX1, HP, HPX, HRH2,
HSD11B2, HSPB7, HTR7, HTRA2, ICAM1, IDNK, IFI27L2, IFI30, IFI35, IFNAR2, IFNG, IFNGR2, IGF2BP1, IGSF6, IGSF8, IKBKE, IL10, IL10RA, IL10RB, IL12A, IL12RB1, IL13RA2, IL15RA, IL17A, IL17RA,
IL18BP, IL18RAP, IL1A, IL1B, IL1R2, IL1RN, IL20RB, IL23A, IL27, IL2RA, IL2RB, IL2RG, IL36G, IL4R, INF2, INHBA, INPP5D, IRAK2, IRAK3, IRF5, IRF7, IRF8, ISG15, ISG20, ISYNA1,
ITGA5, ITGAL, ITGAM, ITGAX, ITGB2, ITLN1, JAK3, JAML, JDP2, JPT1, KARS1, KCNAB2, KCNN4, KLHDC4, KLHL6, KLK10, KLRK1, KMT5A, LACC1, LAMTOR1, LAMTOR4, LAPTM5, LAT2, LCN2, LCP1,
LCP2, LDHA, LFNG, LGALS1, LGALS3, LGALS3BP, LGALS9, LGMN, LIF, LIN28A, LITAF, LLPH, LMNB1, LPCAT2, LPL, LPXN, LRCH4, LRG1, LRMDA, LRP8, LRRC25, LRRC59, LSM2, LSM3, LSM7,
LST1, LTA, LTB4R, LTBR, LY6E, LY9, LY96, LYAR, LYN, LYSET, LYVE1, M6PR, MAB21L3, MAD2L2, MADCAM1, MAFB, MAJIN, MALT1, MANF, MAP3K15, MAP3K6, MAPKAPK2, MAPKAPK3, MARCHF1, MARCKSL1,
MARCO, MCEMP1, MCM5, MCOLN2, MCTS1, MCUB, MDH2, MEA1, MED11, MEFV, METRNL, MFSD12, MGAM, MICOS13, MIF, MILR1, MKI67, MLKL, MMP14, MMP25, MMP8, MMP9, MOGS, MORC1, MOV10,
MPP1, MREG, MRPL12, MRPL15, MRPL16, MRPL17, MRPL18, MRPL20, MRPL23, MRPL33, MRPL35, MRPL38, MRPL41, MRPL45, MRPL47, MRPL51, MRPL52, MRPL54, MRPL57, MRPS12, MRPS18B, MRPS18C, MRPS28, MRTO4, MS4A7,
MS4A8, MSR1, MSRB1, MTHFD2, MTMR14, MTNR1B, MUC5B, MVB12A, MVD, MVP, MX1, MXD1, MYBBP1A, MYDGF, MYMK, MYO1F, MYO1G, N4BP1, NADK, NAMPT, NANS, NCBP2AS2, NCF1, NCF2, NCF4,
NCKAP1L, NCLN, NCR1, NDUFA11, NDUFA5, NDUFA9, NDUFB6, NDUFB8, NDUFS4, NDUFS6, NDUFV2, NECAP2, NEK6, NEURL1, NEURL3, NFAM1, NFE2, NFIL3, NFKB2, NFKBIA, NFKBIB, NFKBID, NFKBIE, NFU1, NHERF1,
NHP2, NIFK, NINJ1, NKG7, NKX3-1, NLRC5, NLRP1, NLRP12, NLRP3, NME6, NMI, NMT1, NOC2L, NOC4L, NOD1, NOD2, NOL12, NOP16, NOP2, NOS2, NOXO1, NR1H3, NRROS, NSFL1C, NSUN2,
NTNG2, NTS, NUAK2, NUBP1, NUBP2, NUCB2, NUCLEOLIN, NUDT5, NUFIP1, OAS3, OGFR, OGFRL1, OLR1, ORAI2, ORM1, ORMDL2, OSM, OSTF1, OSTN, OTULINL, P2RY13, P2RY2, P2RY6, P4HB, PA2G4,
PALS2, PARL, PARP10, PARP12, PARP14, PARP3, PARP9, PARVG, PBDC1, PCLAF, PDCD1, PDCD1LG2, PDCD5, PDIA6, PDLIM7, PDPN, PEDS1, PES1, PET100, PF4, PFDN1, PFDN6, PFKL, PFN1, PGAM1,
PGD, PGF, PGK1, PGLYRP1, PGLYRP2, PHB1, PHB2, PHGDH, PIGQ, PIGR, PIGX, PIK3AP1, PIK3CD, PIK3CG, PIK3R5, PIK3R6, PILRA, PIM1, PIN4, PITPNA, PKM, PLA1A, PLA2G7, PLAC8, PLAGL2,
PLAU, PLAUR, PLBD1, PLCG2, PLD4, PLEK, PLEKHO2, PLGRKT, PLIN2, PLOD3, PMAIP1, PNP, POLR1E, POLR2H, POMP, POP7, POU2F2, PPA1, PPIA, PPIB, PPIH, PPM1N, PPP1CA, PPP1R11, PPP1R14B,
PPP1R18, PPP1R3D, PRAM1, PRDX5, PREB, PRELID1, PRELID3B, PRG4, PRKCD, PRMT1, PROCR, PROK2, PRPF31, PSAP, PSAT1, PSD4, PSMA1, PSMA2, PSMA3, PSMA4, PSMA5, PSMA6, PSMA7, PSMB1, PSMB10,
PSMB2, PSMB3, PSMB4, PSMB5, PSMB6, PSMB7, PSMB8, PSMB9, PSMC1, PSMC2, PSMC3, PSMC4, PSMC5, PSMD1, PSMD10, PSMD11, PSMD12, PSMD14, PSMD2, PSMD3, PSMD4, PSMD6, PSMD8, PSME1, PSME2,
PSMG4, PSTPIP1, PSTPIP2, PTAFR, PTCD2, PTGER2, PTGES, PTK2B, PTPN1, PTPN2, PTPN6, PTPN7, PTPRE, PTPRJ, PTRH1, PTX3, PUM3, PUS1, PUSL1, PWP1, PYGL, QSOX1, RAB20, RAB29, RAB32,
RAB44, RAB4B, RAB5C, RAB5IF, RAB8A, RAC2, RACK1, RALB, RALGDS, RANBP1, RAP2B, RARS1, RASA4, RASGRP4, RASL10B, RASSF4, RBM3, RDH12, RELB, RELT, RESF1, RETNLB, REXO2, RFFL, RGS1,
RGS16, RGS19, RHBDF2, RHOC, RHOG, RHOH, RILPL2, RIN3, RIOK3, RIPK3, RNASE2, RNASEH2B, RNASET2, RND1, RNF121, RNF149, RNF19B, RNF213, RNH1, RNPEP, RPF2, RPL11, RPL12, RPL13, RPL13A,
RPL15, RPL18, RPL19, RPL23, RPL23A, RPL24, RPL26, RPL29, RPL32, RPL34, RPL35, RPL36, RPL36A, RPL36AL, RPL38, RPL39, RPL3L, RPL41, RPL6, RPL7A, RPL7L1, RPLP0, RPLP1, RPN1, RPP30,
RPS15A, RPS18, RPS19BP1, RPS2, RPS24, RPS25, RPS26, RPS3, RPS6, RPS6KA4, RPS7, RPSA, RRBP1, RRP12, RRP15, RRP7A, RRP9, RSAD2, RTN4RL2, RTP4, RUNX3, RWDD1, S100A10, S100A11, S100A13,
S100A4, S100A6, S100A8, S100A9, SAA4, SAMHD1, SAMM50, SAP30, SCAND1, SCART1, SCGB3A1, SCIMP, SDAD1, SDC3, SDF2L1, SDHAF1, SDHB, SEC11A, SEC11C, SEC61A1, SEC61B, SELE, SELENOW, SELP, SELPLG,
SEM1, SEMA4A, SEMA4D, SEMA7A, SEPHS2, SEPTIN9, SERBP1, SERPINB2, SF3B6, SFRP1, SFTPD, SGMS2, SH2B2, SH2D6, SH3BGRL3, SH3BP1, SH3BP2, SHISA5, SHMT2, SIGLEC1, SIGLECL1, SIRPA, SLA, SLAMF7, SLAMF8,
SLAMF9, SLC11A1, SLC13A2, SLC13A3, SLC15A3, SLC16A3, SLC16A6, SLC25A22, SLC25A37, SLC25A5, SLC26A4, SLC2A1, SLC2A6, SLC31A2, SLC35B1, SLC36A3, SLC37A2, SLC38A7, SLC39A11, SLC39A14, SLC39A2, SLC39A7, SLC40A1, SLC49A3, SLC5A1,
SLC61A1, SLC6A13, SLC7A11, SLC7A2, SLC7A8, SLIRP, SLPI, SMIM33, SMOX, SMPDL3B, SMYD5, SNAI1, SNRNP35, SNRPA, SNRPA1, SNRPD1, SNRPE, SNX10, SNX20, SOAT2, SOCS1, SOD2, SPCS2, SPDL1, SPHK1,
SPI1, SPIC, SPINK5, SPP1, SRA1, SRGN, SRM, SRP19, SRP9, SSBP4, SSC4D, SSR2, SSR4, SSU72, ST3GAL1, STAP2, STAT1, STAT2, STEAP1, STEAP4, STING1, STOML2, STX11, SULT1A1, SURF4,
SYCE2, SYCP2, SYK, SYNGR2, SYT12, SYT8, TAF10, TAGAP, TAL2, TALDO1, TAP1, TAP2, TAPBP, TAPBPL, TARM1, TASL, TBC1D10B, TBC1D2, TBCB, TBKBP1, TBL3, TBX21, TBXAS1, TCF23, TCIRG1,
TCP11L1, TES, TFEC, TFF2, TGFB1, TGFBI, TGIF1, TGM1, TGM2, THEMIS2, THOP1, THYN1, TIFA, TIFAB, TIGIT, TIMM10, TIMM13, TIMM8A, TIMM8B, TIMP1, TINAGL1, TIPE2, TLR1, TLR2, TLR6,
TLR7, TM6SF1, TMA16, TMA7, TMBIM4, TMC5, TMED9, TMEM106A, TMEM132A, TMEM140, TMEM160, TMEM167A, TMEM176A, TMEM176B, TMEM208, TMEM214, TMEM219, TMEM256, TMEM37, TNF, TNFAIP2, TNFAIP3, TNFAIP8, TNFRSF14, TNFRSF1A,
TNFRSF1B, TNFRSF4, TNFRSF8, TNFRSF9, TNFSF13, TNFSF14, TNIP1, TNIP3, TOMM40, TOMM5, TOR1A, TOR3A, TPD52, TPI1, TPM3, TRAF1, TRAFD1, TRAPPC1, TRAPPC14, TREM1, TREM2, TREX1, TRIM21, TRIM29, TRIM47,
TRIR, TRMT61A, TRPM2, TRPV2, TSC22D4, TSKU, TSLIG1, TSPAN4, TSPO, TTC39C, TUBA1B, TUBA1C, TUBB, TUBB3, TUBB6, TUFM, TVP23A, TWF2, TXLNB, TXN, TXNDC9, TYROBP, UAP1L1, UBA7, UBASH3B,
UBD, UBE2F, UBE2L3, UBE2L6, UBE2M, UBTD1, UCHL3, UCK2, UCP2, UFC1, UFSP2, UHRF1, UMPS, UNC93B1, UPP1, UQCC2, UQCR11, UQCRB, UQCRQ, USP18, UXT, VAMP8, VARS1, VASP, VAV1,
VDAC2, VILL, VMA22, VNN1, VSIR, VTA1, WARS1, WAS, WDR1, WDR12, WDR46, WDR74, XAF1, XDH, XPNPEP1, YARS1, ZBTB16, ZBTB7B, ZC3H12A, ZDHHC12, ZMYND15, ZNF263, ZNF385A, ZNHIT1, ZNRF1,
ZSWIM4

Decreased expression (971):
LRP4, FEZ1, MAP3K20, ABCD3, DACT3, PHEX, LY6G6D, GLCCI1, DNAAF11, EGR1, ITPKA, ACSS3, FAM221A, SLC6A15, PRKG2, PYGO1, CRIP2, CYP2F1, VWA1, RAB36, CTNNAL1, MYO5B, DGKE, POU6F1, CHST3,
NOX4, HTRA1, CTXN1, CPLX2, ENTPD2, NBL1, EPM2A, TBC1D16, LRRC74B, DCDC2, PALLD, TMEM132D, SLC25A51, TFCP2L1, TRPM5, RBMS3, CYP2E1, TUFT1, ATP6V1B1, SH3RF1, FHL1, CLSTN1, SSPN, SHISA6, DNAI4,
DNAH11, PPP1R10, APLN, WASF3, NTN4, CBARP, HES2, CACNA1D, RAVER2, GRIA1, FGF10, LMCD1, MICAL2, ENPEP, BACH2, GSG1L, FAM171A1, PXYLP1, SDC2, IL13, TMEM47, PM20D1, TNFRSF19, ECRG4, SEC14L5,
WDR6, BAIAP3, PTPRD, ELFN1, LY6G6C, FBXO21, SIX4, OAZ2, PLA2G1B, RBP4, EGR3, DISP1, ZNF711, AGO4, KANK4, PIK3C2B, TLN2, DAAM2, IRX2, XPC, LAMC3, SLC4A5, AOX1, CIMIP2B, DPP4,
DNAH8, ALDH2, TOPORS, DNAI3, MAP3K21, KLHL23, BCL7A, STBD1, PDE7B, NEO1, RRAGD, MAMDC2, ABLIM3, HEPACAM, CR2, SERTAD4, TCP11L2, ITPRID1, ZMAT4, PAX5, CTNND2, SLC1A4, NPTXR, ARHGAP20, UNC5C,
ABLIM1, FOXQ1, CALCOCO2, KCTD15, HNF1B, DDO, SCN7A, ST8SIA2, TACC2, GPT, MRC2, SLC13A4, C1QTNF3, MAT2A, ZCCHC14, HMGB3, MIMS2, VIT, SEPTIN4, ACACB, FOXF2, ZNF652, CAMK2N1, CD99L2, EPHB6,
GDF10, CHAD, SESN3, CD207, CPA3, MTCL1, ANGPT2, CHRDL1, NAV2, LGI3, PKD1, LDAF1, GFRA1, CCDC42, VLDLR, INMT, CDH16, IL17D, GFRA2, ADAMTS20, LIMCH1, HYDIN, PNPLA5, ATOSA, CALML3,
SMIM41, LGI4, GAS1, TPD52L1, SEL1L3, CC2D2A, ZNF23, CPED1, SERPINA6, HHIP, MPZL1, PGAP1, FNDC1, C19orf85, GLI1, NRN1, ZDHHC1, FADS1, EFCC1, RASL12, IRS1, TTC38, PGR, MAP2K6, RAMP1,
GIPC2, PHF13, SRCIN1, ELF5, ZPLD1, TSC22D1, BEX4, WNT2B, ZNF740, GLT8D2, TNK2, FN3K, SHANK2, NREP, C21orf58, WNT7B, SLC24A3, COLEC12, LHB, PDK2, MMP11, ENPP5, SHISA2, NPNT, GPRC5C,
BAHCC1, GPRASP1, GPSM1, ZDHHC3, TMCC3, MFSD2A, KCNQ4, MUSTN1, JPH2, NOTUM, PODXL2, TMEM220, SMARCA2, FZD3, KLHL38, ST6GALNAC2, MATN4, TINAG, IVD, YPEL1, GSTT1, CACNB2, DPEP1, ZSWIM5, CRACDL,
KCNB1, YPEL2, MXRA7, VPREB3, GRB14, MYH7, CACNA1G, JADE1, ACVR2B, GJB6, CCDC141, SLC44A3, VSNL1, TSPAN2, ROBO2, NEK11, PERP, ZNF704, THSD4, KCNK2, IYD, ATP6V1C2, TMEM121B, PTGFR, BEX2,
AKAP7, OCLN, ADCY2, IGSF1, GSN, ABAT, KCNA2, ARC, ISLR, USP11, SEC14L3, BANK1, NPR3, NR4A1, PTPN3, KRTAP17-1, P2RX6, LURAP1L, INTS6L, RAB27B, RTL9, MYCBP2, FBLN5, ACSS1, EPB41L5,
SFTPC, ANG, DRC1, COL17A1, TRABD2B, RFX2, PNLIPRP1, SOST, ITGBL1, MMP15, PKDREJ, CCDC120, ALDH5A1, ERRFI1, TKTL1, KIAA1958, LPCAT1, MFAP4, TSPAN18, PAMR1, CST8, ZNF462, EDNRA, TMEM150C, BMP3,
S100G, APLP2, CCN1, DIXDC1, ADAMTS1, DBP, IZUMO4, OCIAD2, RBPJL, BOC, TLE2, ITIH5, SEC16B, SLC25A25, EGFLAM, KIF13A, CHST8, FOXO4, SPATA33, REPS2, BMP4, COL13A1, TXNRD3, RTN2, SYNM,
WNT10B, SNAI2, PTPRU, COL12A1, COL27A1, LRP2, RCAN1, SLC29A1, BLK, REM2, ADARB1, DNER, ARHGEF28, PEG10, CACNA2D1, LRRN3, CAVIN1, STEAP3, RGS7BP, NPR1, CBX7, AVPR1A, KY, PDGFRL, LGR6,
MAP3K13, SERPINF1, SLC22A5, AVIL, IGFBP3, AKAP14, RAB6B, FAAH, FRAS1, ANTXR1, ACSS2, KRT8, MXRA8, WDR93, CPQ, ID4, KRT23, CRYM, BTG2, PIPOX, RAC3, RECK, ZBTB4, PRPS2, NGB,
SUSD4, COL16A1, ETV1, MIP, CMTM8, TMEM8B, APOA1, KCNE2, ARHGEF39, NR1D1, KLHL13, CCDC88C, NPTX1, UCN, METTL24, MAPK8IP1, PDE8B, EPHA7, RIPK4, HELZ, DPYD, RADIL, CCKAR, APOB, DPT,
NEXN, EPB41L4B, AMPH, RORA, SCGB3A2, TBCEL, BMP7, CFAP161, NFIX, PROB1, GCC1, LZTS1, SGSM2, C6orf132, SLC23A2, ACSF2, ATP2A3, C6, GALNT15, CSRP1, MEGF6, LPIN1, DMPK, INSIG1, BBOF1,
OGN, CDKL1, COLQ, NUTF2, C1QTNF2, FMO3, RUNX1T1, ZMYND10, LRP3, ATP1B2, SLC38A4, LRRC26, IQCN, CALCOCO1, UPK3B, ENDOU, FLT3LG, PGC, CHST2, C1QTNF7, EGFL6, SLC7A4, LSAMP, TMEM35A, SLCO2B1,
MME, ZFP2, ABI3BP, FAM222A, ASTN2, IGSF3, ACSL3, ELOVL1, CTHRC1, TNXB, RGMA, PENK, CLEC3B, RAP1GAP, CNTFR, CXXC4, BBS2, ELAPOR1, GRB7, LTBP3, STIM1, GLI2, COL15A1, JUN, WDR45,
COQ8A, SLC25A23, COBL, FAM161A, PTPDC1, CPM, PRXL2C, PHF24, ATF3, PYGM, ESPN, MTUS1, SHH, BAMBI, ABHD14B, ECHDC3, CDH4, SPAG17, PPL, EFNA1, CAMSAP3, SLC22A23, VGLL4, IGFBP6, ADRA1D,
REC8, HDAC11, LAMB1, NUAK1, NKX2-1, TMEM245, MEF2C, GPSM2, TNS2, EDN3, CDC42BPG, THRA, TMEM132C, PDK4, SNX25, MYOM3, MAPRE3, LRRC20, FAT3, AGMO, ENTREP1, OSBPL6, PCOLCE2, IGSF10, GUCY1A1,
APLNR, FMO5, CFAP57, TMEM14A, CFAP91, FAM110B, SFTPB, ESYT3, PRELP, DZIP1, ITGA8, DNAI1, FAIM2, CFAP74, TMEM204, GPR155, HR, CBR1, PTPRF, MAGI2, CDC25B, ARHGEF38, ACOXL, PDZD2, BACE2,
MTSS2, FZD7, MYH7B, PLEKHD1, FTCD, CADM1, OLFML1, GLB1L2, ZDBF2, INSYN1, GDF9, CCDC3, THBS3, AXIN2, PHLDA2, SCN3B, SPECC1L, KCNS3, GPC3, GDF5, TNS1, PLCH2, EPPK1, ZFR2, SLC22A3,
FOSB, TRIM62, LOC728392, HSF4, EVC2, ASPA, KLF9, PTCH1, PPP1R1B, PIR, PCLO, FRAT2, PITPNM3, COL4A6, COL14A1, HLA-DOB, SLC45A1, NIPAL1, TPPP, ERBB3, ENTPD5, MAOB, GABRA4, CD55, NPW,
MAPT, GPRASP2, SGCE, MAGIX, STARD9, OMD, PCSK6, DYNC2LI1, SFRP2, NTN3, MTUS2, COL6A6, SUSD5, HACD3, KCNH2, TTC9, STMN2, FGF1, CDKN1C, EPHA2, MYO5C, TIMP2, EVC, PTPRS, NPAS2,
GATA5, ECM2, PTPRM, SLC7A10, NME9, KRT18, MAN2A2, MVB12B, ETV5, CHD3, SCARA5, TXNDC16, WIF1, GPLD1, PRKAG2, SLC10A5, COX6B2, CAMK2A, HEPACAM2, TTC28, PRDM6, ZNF395, SCUBE2, CDS1, SOAT1,
ADI1, RERG, CYP19A1, EFEMP1, OXCT1, CRY2, RAB17, TMEM119, SMAD9, SCN3A, KCNK5, KIF26B, FANCC, TSPOAP1, LRRC23, EPS8L1, C10orf53, FAM178B, CLDN8, CCPG1, FASN, ADAMTS17, TRIL, ADCYAP1R1, C1orf226,
RAD50, SNX22, SYTL2, RDM1, C17orf58, SMG6, ADAMTS8, LAMA4, CYP2S1, PGM5, PLXDC2, PCNT, DUSP10, PDE5A, SGPP2, PLEKHA5, TWSG1, TGFB3, MFAP3L, TTC23L, OVOL1, LCMT2, ABCC6, SORT1, MYLK2,
DIPK1B, SEMA4F, MYH10, GID4, PLA2R1, ANKRD65, ROS1, CYP1A1, COLGALT2, MTSS1, GGCX, MEGF10, KCNN2, PPM1L, BMP5, PLEKHG5, DNALI1, RNF122, LRAT, RTKN, CYBRD1, SLC34A2, ANGPTL2, PLEKHH2, FMOD,
LEPR, KIAA1549, DUSP18, TSPYL4, SHISAL1, TEX15, PPARGC1A, AASS, GJA5, C5, OLFML2A, FAT4, EDRF1, FGFR3, TMEFF2, C1orf198, PPP4R4, TMPRSS2, DNAH6, CYP27A1, SYT7, PROM2, PLXNA3, MCCC2, CDC42EP1,
TMEM178A, SLC16A7, DNAJB4, LAMC1, TPCN1, CTXND1, RNASE4, PLEKHA6, NET1, ARHGAP28, PPFIBP2, PI4K2B, NCALD, TOM1L2, FZR1, RARB, RTN4RL1, PPP1R9A, NPR2, PLPP3, ADAM33, PCDH12, PLTP, RFTN2, COL6A5,
ATP2B2, ROBO1, SLC25A36, ZFTA, RPH3AL, TCF21, TMEM163, MACF1, EPHX1, KCNJ13, MID1IP1, HLF, ZBTB10, LRRC17, CHCHD10, SYNE2, MFAP5, ZNF618, FBLN1, POGLUT3, PPP1R13B, RUSC2, SGCG, SYDE2, CDH22,
ALB, ARHGAP44, LDHB, C4orf33, ARHGEF19, KNDC1, GDNF, RTN1, KIFC2, HMCN2, LTBP4, ALDH4A1, KCNA6, ENPP3, CLMN, CMYA5, CD81, AREG, AGO1, UNC79, GJC2, ABCC9, SH3D19, PI16, LAMA2,
GSTK1, ZNF185, FHDC1, GASK1A, RASSF3, PLEKHB1, FBXO32, TINCR, ART4, WFDC1, SERPINE2, KANK2, KCNF1, FAM13A, SYN2, SELENOP, STMND1, HMCN1, SLC16A11, PANK1, WNT2, VIPR2, SP5, ARMH4, GTF3C1,
ARVCF, GYG1, JMY, HS6ST2, NFIB, VTN, EPHA1, DPYSL2, PLSCR4, RALGPS2, SRPK3, TMEM233, NEGR1, ATP7B, PROCA1, SYT17, STARD13, CYP21A2, BAIAP2L1, FCRLA, MESP1, HSD17B13, PINK1, PIP5K1B, SCRN3,
HEXIM1, FGFR4, GNG4, SLC38A5, UPK1B, ADCY8, SLC1A3, VSTM2B, NSUN7, ADRB3, NRG2, DIPK2A, NCKAP5, NAALAD2, ADAMTS10, IRS2, TUBB4A, BCAN, OXR1, PPP1R14C, ADH7, TCEAL3, KLHL21, AK7, SCRN1,
RNF43, ACKR4, FGFR2, GARIN4, TBC1D30, MINDY4, METTL27, TCP11, KLF11, PRKG1, AOC3, SPRY1, MYLK, MYO15B, ITIH2, PON1, CLDN18, CSAD, CROCC, MTURN, CSDC2, RASL11A, ANK3, ADAM22, FZD2,
FOS, SPEF2, GLP1R, NDRG2, FOXP2, SORD, ESM1, GASK1B, EDN2, MESP2, TMEM109, KLF16, MYB, CCDC40, SEMA3B, MYCBPAP, ANGPT4, CTSF, DGKB, SRPX2, COL8A2
